Organism: Homo sapiens
Source: KnockTF
Method: differential expression after knockdown or knockout of a transcription factor or cofactor; direction is not given

Most changed genes, in the source's order (500):
CLDN2, CIDEC, PPARG, STC2, CEMIP, RASD1, STK39, IGFBP1, DCBLD2, PLAU, IGSF3, SLC51B, LRRC26, GALNT18, H19, LBP, LXN, REEP1, APPL2, NUP210, TGM2, NR4A2, PKP2, TFPI2, NETO2,
ESAM, BUD23, NOTCH3, CDH2, HORMAD1, B4GALT7, SCD5, SLC16A6, UGT1A1, ABTB3, BCL2L2, S100A10, NT5E, IFRD1, TIMP2, ASGR1, ARMC1, DIRAS3, MORC4, NECAP1, IFIT1, SRXN1, PPP1R14B, SLC2A3, UROD,
ANXA10, SAR1A, LUZP1, MANBAL, PCED1B, NNMT, SLC11A2, PXYLP1, PRTFDC1, BEX2, EID3, CBS, PAFAH1B1, TNFRSF12A, PALS1, S100A3, EPAS1, PCK2, TBC1D8, SLC2A14, PMM2, IQGAP2, ST3GAL5, NECTIN3, LAMC1,
PRKCA, MRPL11, DDAH1, ADRA1B, SERPINE2, NR1H4, LIMA1, SIRT4, PI4K2B, HAS3, ABHD17C, GDF15, RSPO3, AGTR1, EIF2S1, SHPK, RASSF2, PLCE1, KCNF1, ITGB4, ADH1A, SPRED1, SLC1A5, RFTN1, AXL,
DDIT4L, EPDR1, TYMS, CIDECP1, SEMA4B, AHNAK, PKIB, NINJ1, NPC1, CD70, IGFBP2, EVL, CD14, ULK1, DDC, GADD45B, SCRN1, ADH1C, TUBB4A, ARL2BP, GALNT5, NOSTRIN, E2F5, S100P, ADM,
GRPEL2, SPAG9, RRAGD, FLNB, PPFIBP2, FBN2, PIGN, ADPGK, NIPA1, TRIM31, HMGCS1, RPL28, PSAT1, CLDND2, ACSS1, KIF3B, RND1, RALA, ULBP1, STMN1, DCP1A, ATP6V0E2, ALDH3A1, ITGA3, ALDH9A1,
ADGRG1, PLEKHA5, CCNC, SNAPC5, MUC13, A1CF, STK36, KLHL4, F2RL1, GLCE, FBH1, CREB3L3, SNRPD1, GPRC5A, CHGB, TMEM79, ZNF544, VTN, NHERF1, CD68, IGFBP6, PPP1R14A, B4GALT4, CHMP4A, IL4R,
TSPAN14, ACOX2, COX11, ZNF281, ANXA8L1, SRGAP1, SLC16A4, ZNF286A, DOK4, MET, BICD2, PLSCR4, RRM2, ELFN2, TESC, COQ3, CIRBP, CBX6, TMEM158, REEP3, CDH1, GABARAPL1, DUSP5, FLRT3, CD47,
PC, KRT80, DUS4L, SLC39A11, TIMCC, BDKRB1, SLIT3, SLC39A8, NIBAN1, CNOT8, STX1A, TM4SF4, KLHL12, GARS1, OSBPL10, SSBP1, ADAT1, ST3GAL2, SUMO2, C1QTNF1, SDC4, THBS1, BCL3, TIMM10, EPHX1,
TERF1, GATB, ACKR3, ITPRID2, KRT7, GPD1L, NAT9, SESTD1, ARL6IP6, LARP1, VGLL4, RAB20, LMNA, CLCN7, ID2, ETS2, STAMBPL1, ASPH, RNF149, ID4, NRP2, MYCN, TNS4, BICRA, SLC39A1,
CIAO1, ERBB3, CRBN, ABCC3, TRIM65, TYSND1, SCNN1A, FSCN1, FAM234A, BCAS1, KCTD20, PRCC, PCOLCE2, HGD, MGAT2, CBFB, CYB5D1, BCAR3, MTSS1, FAM3C, ELF4, PDZD8, TUBB3, RAB8B, MAP1LC3B,
CTNNAL1, PPP3R1, DPY19L1, GNL3L, SLC67A1-AS, ASB1, APLP2, GCAT, ERMP1, SQOR, IDH2, ZBTB41, SFN, CACNG6, EGLN3, FMO5, PAWR, WDFY1, CHAC1, PLEK2, NPAS2, PHGDH, PLEKHA7, LIAS, RNGTT,
DDIT3, CD58, CCL26, ABHD14A, ATF5, SLC67A1, TMEM87A, SNTB1, DNAJB6, NDUFA10, DNM2, KIF5B, TDG, PLEKHG2, DKK1, SLN, BIRC3, SLC1A1, EEIG2, YARS1, KCNJ6, PAQR9, ARHGAP12, ZC3H12A, SACK1H,
NOLC1, FCGBP, GPT2, ARFIP1, MRPL10, FADS1, STEAP2, PYGL, VAV3, DAB2, HECTD3, H1-0, DLL1, ACLY, SLC38A9, GLDC, SEMA4D, LEF1, TBC1D4, CCL20, TRIM9, TMEM38B, HAND1, B3GALT6, TRIB1,
GABRE, SHROOM2, PPIC, TGFBR3, TSPYL1, VMA22, BPNT1, ADAMTS9, RTN4, PREB, PLPP1, NTRK3, LAMA5, ACOT4, SLC24A1, TIMD4, DUSP16, PCCA, FOXO1, GLI2, SYTL2, SELENOT, TBPL1, STK10, UBE2N,
ZCCHC7, SUCLG2, PSMG3, RECK, BIN1, ALG5, PPP3CA-DT, ABCA1, PLAGL2, TMEM9B, TM4SF5, PXN, HPCAL1, RPL26L1, F3, PDE4D, CPS1, IGFBP3, HAX1, IFNAR1, GDAP1, NKX3-1, CLCF1, AGBL5, MT1F,
ACBD6, NRCAM, CA2, ARL4C, PLPBP, DSG2, SERPINI1, DHRS9, TNPO3, PRR11, MTIF2, ZNF462, GAPVD1, ULK2, SERPINB1, AMDHD1, PRSS3, SHB, RAP1GAP, EEF1A2, KISS1R, NKIRAS2, SKP2, CRYL1, CNTNAP1,
IGFBP4, PLEKHA3, ENDOD1, INPP1, SCG2, PLRG1, SLC29A3, TRAPPC6B, ATAD2, SLC38A1, APIP, SERPINB9, SMYD3, THAP10, TFAP2A, YIPF6, BTF3L4, DERL2, ACTR1B, AKR1B10, PLOD2, MRPS18C, BMPR2, PANK1, CABYR,
PDCD2, FTH1, PIK3AP1, TRMT6, SUMO1P3, TRMT1, EPS8, TMEM144, TMEM209, IPO7, FLVCR2, GSTO2, EPB41L1, ZFP36, SNX2, RPS7, NEB, JAG1, ZNF549, ITIH2, CRELD2, ALYREF, SAV1, DDHD1, GNPTAB,
HLA-DMB, ELP3, TRIML2, STK35, TIMP1, SLC3A1, TBC1D14, KIF3C, POLR1F, FOXC1, PAPSS2, SOCS2, IDS, CHD7, KIF16B, RHOQ, CA12, ANGPTL4, EPHB2, FGFRL1, PIK3C2B, SH3RF1, CD38, MEX3B, NMT1

Perturbed factor: SNAI1 (DataSet_01_69)
